Mestanolone
Homo sapiens, Enrichr library LINCS L1000 Chem Pert Consensus Sigs

Set type: genes differentially expressed after treatment with a drug or compound
Resource: https://maayanlab.cloud/sigcom-lincs/#/Download

Up-regulated or higher (249):
ABAT, ABL1, ACSL3, ACSS3, ACTN1, ADGRG6, ADGRL2, ADIPOR2, AGT, AHSG, AK4, AKR1B10, ALB, ANXA10, APOA1, APOA2, APOB, APOC3, APOH, ASAP2, ASS1, ASXL2, ATP2A3, ATP6V0E2, ATP6V1G1,
AZU1, BBX, BEX1, CA12, CA2, CALR, CAP1, CAP2, CARMIL1, CDC42SE1, CDC50A, CDV3, CEACAM1, CEBPD, CFB, CFD, CIAPIN1, CIDEC, CLC, CLINT1, CLTB, CNOT4, CNOT7, COL4A5, CP,
CPE, CREB3L1, CREB3L2, CRYAB, CRYBG3, CXCL1, CXCL8, DDIT3, DDX3Y, DERL2, DHRS9, DKK1, DLC1, DLD, DNAJB1, DNAJB9, DNM1L, DOK5, DYNC1LI2, EIF2AK3, EIF5, EIF5A, EMC6, ENPP1, ENTPD4,
EPB41L3, F3, FAM114A1, FCER1G, FCGBP, FERMT2, FGA, FGFBP1, FGG, FKBP5, FLRT3, FNDC3B, FOXF2, FOXO3, G0S2, GBP1, GCH1, GLRX, GLUL, GMDS, GNAS, GNE, GPX3, GRB10, GSK3B,
GSTM3, GTF2E2, HAS2, HIGD1A, HMGCS1, HP, HSD17B2, IDI1, IFRD1, IGF1R, INSR, ISL1, JMJD6, KCTD14, KDM5D, KIAA0753, KRT19, KRT5, KRT81, LAMB1, LCN2, LIMK2, LPIN1, LTF, MAMLD1,
MAPKAPK5, MARCKS, MATN2, MS4A3, MSMO1, MT1E, MT1F, MT1G, MT1H, MT1HL1, MT1M, MT1X, MT2A, MUC5AC, MUC5B, MXRA5, NELL2, NFKBIA, NRCAM, OAT, ODAM, ORM1, PAFAH1B1, PENK, PGAM1,
PGM3, PHLDA1, PIK3C3, PITX1, PLCXD1, PLEKHB1, PLK2, PLOD2, PNISR, PNMA2, PREP, PRKCA, PSMD2, PTHLH, PTS, PTX3, QDPR, RAB14, RAB4A, RBP4, RC3H2, RCAN1, REG3A, RHOBTB3, RNASE2,
RNASET2, RPS4Y1, S100A8, S100A9, S100P, SAMSN1, SCAND1, SCG2, SDC2, SEC61A1, SELENBP1, SENP6, SERPINA1, SERPINA3, SERPINA5, SH3TC1, SLC16A2, SLC25A13, SLC25A24, SLC26A2, SLC2A10, SLC2A5, SLC35B1, SLC35F2, SLC35G2,
SLC39A14, SLC5A6, SLC6A14, SNAI2, SNX3, SPDEF, SRPRB, SST, ST3GAL6, STC1, STMN2, STUB1, SYBU, SYNCRIP, TASOR2, TCAF1, TCN1, TENT5A, TF, TFF1, TFF2, TFRC, TIMM9, TIMP3, TIPARP,
TMEM100, TMEM41B, TMT1A, TNFRSF10B, TNKS, TRA2B, TRAF3IP2, TTR, UGDH, VAMP1, VAMP8, VASP, WASL, XBP1, YTHDF1, ZBTB38, ZC3HAV1, ZG16, ZIC1, ZNF148, ZNF512B, ZNF652, ZNF91, ZW10

Down-regulated or lower (244):
ACTA1, HLA-DRB1, TPM2, SEL1L3, LBH, ST7, TSC22D1, MSMB, KLK3, TARP, MYBPC1, DHRS7, ENPP2, PLAAT3, DDHD2, TMPRSS2, MYB, TSPAN8, IFI6, APOD, HOPX, CAPN3, PRKDC, LDHB, PLP2,
COL1A2, LAMP5, COL4A3, CCL22, COX7A1, SPINK1, S100A7, NR1H3, MYH11, UQCRH, KLHL41, STEAP1, NPY1R, LGR5, NR4A1, MSLN, WLS, PLPP1, VCAM1, CCL21, PIK3C2B, BOP1, ALCAM, MYL1, COL3A1,
GAS1, IKBKE, ACP5, PLA1A, HLA-DMB, EMP1, RCAN2, EPCAM, MGP, AQP3, PERP, MYO1D, IMPA2, TBC1D31, PACSIN3, SLC6A6, ASPN, TNFSF11, GSAP, TXN, PLA2G7, LUM, HLA-DRA, PDLIM5, EGR2,
KRT1, IGF1, SORBS2, SFTPA2, TBC1D4, LGALS1, MRPS16, BGN, FZD10, CD200, GPNMB, SFTPB, FERMT1, IGFBP2, ZDHHC11, PSMC3, ACTC1, ERG, PDZRN3, GRB14, IL20RA, NUP85, PLA2G4C, ZNF532, AMACR,
SERINC5, HMG20B, MYH2, CTSH, CCL18, SPON1, TMSB15A, BHLHE41, ESRP1, TCAP, GOLM1, ST18, FABP4, ELF3, HPGD, DEGS1, ENO3, DTX4, NR4A2, MIPEP, ACTA2, CSRP3, YBX3, IMPDH2, TUBA1A,
FHOD1, DEPTOR, ETS2, TCF4, TACSTD2, PGGHG, CPM, RAMP1, TTN, DAPK1, SPRR1B, IL7, CXCL14, NFE2L3, VDAC1, MYL5, LY75, TNNC2, RBM3, CAPG, RUFY3, CLIC2, SLC16A6, SFRP4, PRKCH,
NRIP1, NUSAP1, LY6E, SH3BGRL, EMX2, PIP, RTN1, GDF15, GABRE, SPARCL1, PUF60, DEPP1, CLU, ATP5MC2, HOXC6, AMIGO2, MEF2C, MAPKAPK3, CASQ1, CCN3, GALNT7, CLDN4, ATP5PD, MALL, A2M,
ADRB2, ST6GALNAC5, QPCT, RRS1, TPD52, ESPL1, CDH1, WNT5A, KLK6, AR, CTBP2, TKT, TSPAN12, TLE1, HLA-B, PLN, CRIP1, EEF1D, HBB, BIN1, CSGALNACT1, GPM6A, RNF144A, CYBRD1, IFIT1,
ACSL5, CD81, CD52, NAV3, EIF2S3, LHFPL6, MET, NR2F1, SLC47A1, DPYSL3, CCL2, ABCC4, MYL3, ADIRF, MAP7, NT5E, ATP2A1, CPSF1, MYOT, SGK1, FCER1A, MYC, POLR2I, VIM, SPARC,
MYH1, MCOLN1, NTRK2, PDLIM3, TM6SF1, CD9, THBS2, NID2, MAOA, PDGFRL, MYL2, ATP8A1, ZNF185, KCNJ2, MACROD1, IGFBP3, NDUFA7, DPP4, TUBB2A
